Organism: Homo sapiens
Source: Enrichr library Old CMAP
Set type: genes differentially expressed after treatment with a drug or compound
Resource: http://www.broadinstitute.org/cmap/

Up-regulated or higher (100):
- ACKR2 (atypical chemokine receptor 2)
- AFDN (afadin, adherens junction formation factor)
- AFF2 (ALF transcription elongation factor 2)
- ALCAM (activated leukocyte cell adhesion molecule)
- ANKRD2 (ankyrin repeat domain 2)
- APOBEC3C (apolipoprotein B mRNA editing enzyme catalytic subunit 3C)
- ARR3 (arrestin 3)
- ARSA (arylsulfatase A)
- ASPH (aspartate beta-hydroxylase)
- ATP10A (ATPase phospholipid transporting 10A (putative))
- ATPAF2 (ATP synthase mitochondrial F1 complex assembly factor 2)
- CACNA1I (calcium voltage-gated channel subunit alpha1 I)
- CALCR (calcitonin receptor)
- CCR5 (C-C motif chemokine receptor 5)
- CDC25C (cell division cycle 25C)
- CDON (cell adhesion associated, oncogene regulated)
- CEP295 (centrosomal protein 295)
- CEP41 (centrosomal protein 41)
- CHML (CHM like Rab escort protein)
- CHRNA2 (cholinergic receptor nicotinic alpha 2 subunit)
- CLTC (clathrin heavy chain)
- COL7A1 (collagen type VII alpha 1 chain)
- COL8A2 (collagen type VIII alpha 2 chain)
- CRMP1 (collapsin response mediator protein 1)
- EGR4 (early growth response 4)
- EIF1 (eukaryotic translation initiation factor 1)
- EMC3 (ER membrane protein complex subunit 3)
- ENTPD1 (ectonucleoside triphosphate diphosphohydrolase 1)
- F5 (coagulation factor V)
- FGFR3 (fibroblast growth factor receptor 3)
- GDF5 (growth differentiation factor 5)
- GFER (growth factor, augmenter of liver regeneration)
- GLYR1 (glyoxylate reductase 1 homolog)
- GPR15 (G protein-coupled receptor 15)
- GRK4 (G protein-coupled receptor kinase 4)
- GSTP1 (glutathione S-transferase pi 1)
- HEMK1 (HemK methyltransferase 1, mitochondrial release factors N(5)-glutamine)
- HERC4 (HECT and RLD domain containing E3 ubiquitin protein ligase 4)
- HEXA-AS1 (HEXA antisense RNA 1)
- HNRNPA3P1 (heterogeneous nuclear ribonucleoprotein A3 pseudogene 1)
- HOXB5 (homeobox B5)
- IFI6 (interferon alpha inducible protein 6)
- IFIH1 (interferon induced with helicase C domain 1)
- IFIT1 (interferon induced protein with tetratricopeptide repeats 1)
- IL1B (interleukin 1 beta)
- KCNA5 (potassium voltage-gated channel subfamily A member 5)
- KCNJ8 (potassium inwardly rectifying channel subfamily J member 8)
- KDM4B (lysine demethylase 4B)
- KRT8 (keratin 8)
- LINC00312 (long independently transcribed non-coding RNA 312)
- LMNB1 (lamin B1)
- LOC100286937
- LY9 (lymphocyte antigen 9)
- MADCAM1 (mucosal vascular addressin cell adhesion molecule 1)
- MCTP1 (multiple C2 and transmembrane domain containing 1)
- MDM2 (MDM2 proto-oncogene)
- MGC5566
- MLLT10 (MLLT10 histone lysine methyltransferase DOT1L cofactor)
- MRC2 (mannose receptor C-type 2)
- NFIB (nuclear factor I B)
- NPY4R (neuropeptide Y receptor Y4)
- NR6A1 (nuclear receptor subfamily 6 group A member 1)
- NSUN6 (NOP2/Sun RNA methyltransferase 6)
- OAS1 (2'-5'-oligoadenylate synthetase 1)
- OPLAH (5-oxoprolinase, ATP-hydrolysing)
- OSBPL7 (oxysterol binding protein like 7)
- OVOL1 (ovo like transcriptional repressor 1)
- PCDHGA3 (protocadherin gamma subfamily A, 3)
- PCSK6 (proprotein convertase subtilisin/kexin type 6)
- PLCH1 (phospholipase C eta 1)
- PML (PML nuclear body scaffold)
- POPDC2 (popeye domain cAMP effector 2)
- POU5F1B (POU class 5 homeobox 1B)
- PTAFR (platelet activating factor receptor)
- RAB40C (RAB40C, member RAS oncogene family)
- REM1 (RRAD and GEM like GTPase 1)
- RNASE3 (ribonuclease A family member 3)
- ROBO3 (roundabout guidance receptor 3)
- RPL7 (ribosomal protein L7)
- RTCA (RNA 3'-terminal phosphate cyclase)
- SAYSD1 (SAYSVFN motif domain containing 1)
- SHFL (shiftless antiviral inhibitor of ribosomal frameshifting)
- SIRT5 (sirtuin 5)
- SLC12A4 (solute carrier family 12 member 4)
- SLC35E2A (solute carrier family 35 member E2A (pseudogene))
- SLC66A1 (solute carrier family 66 member 1)
- SMC4 (structural maintenance of chromosomes 4)
- SNX13 (sorting nexin 13)
- SPPL2B (signal peptide peptidase like 2B)
- STARD8 (StAR related lipid transfer domain containing 8)
- SUN1 (Sad1 and UNC84 domain containing 1)
- SVEP1 (sushi, von Willebrand factor type A, EGF and pentraxin domain containing 1)
- TAF6L (TATA-box binding protein associated factor 6 like)
- TAT (tyrosine aminotransferase)
- THBS1 (thrombospondin 1)
- THTPA (thiamine triphosphatase)
- TMPRSS6 (transmembrane serine protease 6)
- TNFAIP2 (TNF alpha induced protein 2)
- TRPM2 (transient receptor potential cation channel subfamily M member 2)
- ZNF484 (zinc finger protein 484)

Down-regulated or lower (100):
ADAP2, ALPK1, ARID3B, B3GNT4, BCO1, BIRC7, CCDC71, CD3D, CIDEB, CIDEC, CLBA1, CLCF1, CLCN2, CYP17A1, CYP2B7P, DBF4B, DDX51, DPY19L1P1, DUSP13B, ERN2, FAM120C, FAM184A, FARP2, FKBP1B, FLCN,
FMOD, FRMD1, FURIN, GCNT2, GFI1, GJA9, GLB1L, GRTP1, H2AC13, IL12RB1, KCNF1, KDM8, KIAA0319L, KLK8, LGALS4, LHPP, LOC100289109, LOC100290557, LTBP2, MAP2, MAP3K6, MAPK10, MFGE8, MMP17, MMP2,
MMRN2, NAA80, NDE1, NOCT, NPFFR1, NPPA, NPTX1, ONECUT2, PHEX, PITPNM1, PLA2G3, PLCD1, PLEKHA6, PLEKHF1, PODNL1, POLL, POLM, POMT2, PPP1R9A, RAB3A, RAB3IL1, RALGPS2, RCN1, RFNG, RNF122,
RPGRIP1L, SCGB2A2, SERPINB5, SLC44A1, SLC7A9, SNAPC2, SPON2, SREK1IP1, TAOK1, TCP10L3, TEP1, TH, TMEM209, TMEM53, TUBA3C, UPK3B, VASH1, VPS39, WDR76, WNT16, ZNF204P, ZNF219, ZNF652, ZNF76, ZSCAN2

Gene list: lycorine-3891
